SPOUT1
Homo sapiens, CM4AI KOLF21J CRISPRi Gene Perturbation Atlas, Harmonizome

Up-regulated genes (252):
SLC28A1, TMEM8B, SYTL5, SLC7A9, SLC25A2, C1orf174, PRRX1, TRIM55, NPPB, ATP2B3, UBR3, PAX7, ADH6, POLR3H, FAIM2, ADCY4, PCDHGA7, CNTFR, PAX8, LOC124902436, DRC5, REN, VCX3A, POTEF, GTF2IRD2B,
PLA2G2A, SPATA25, OR52A5, HSPB1, HTRA3, C11orf65, MYO9A, SLC39A5, IFI27L1, CEACAM20, KLHL35, TMPRSS11D, DNAAF6, STK31, STRIT1, VWA7, GARIN6, DNAH10, SQOR, ESPNL, ECI2, PI15, CHADL, SDSL, CLEC14A,
ZNF556, HLA-DMB, ERMN, PIWIL1, STMND1, PKD1L1, CHRM1, SNX14, DIPK1A, NUDCD1, LHX5, MUC12, HRG, APOB, ANO5, OR9Q1, ASB15, NR1H4, CXCL2, CPED1, LRRC72, CFAP74, ACTL8, SLC35F4, FCN3,
KLHL31, ADAM29, FLRT1, PALMD, CUZD1, CDH22, PDCD1, CHRDL1, MRAP, CD248, ARHGAP45, PLAC8, MLST8, CCR3, IL1R1, C1QTNF9B, CIITA, AIFM3, ROBO4, KIAA0825, KCNA6, SMOX, BPIFB1, CD99, FAM228A,
PRICKLE2, MYH7B, FDXACB1, OLIG1, BSX, METTL1, DIAPH2, TNNT3, SLC30A8, BMX, CALR3, BRI3, ZBED6, SLC22A16, TMEM178B, ZNF436, WNT3A, CYP2D6, MXRA5, KCNJ8, C11orf87, IGSF22, NBPF15, ARL9, RTP1,
ATOH1, RNF39, PRH2, DRD4, C20orf144, SP140, ASB9, C10orf67, MUSK, DIRAS2, NHLH1, CERS6, ALDH1A1, PDSS2, TXNL4B, KCNK5, ERI1, LMX1A, AREG, CBX8, AZIN1, RASD1, CCDC42, C7, CEP295NL,
RPL13A, RTN4IP1, GCNT3, ZFP57, GCDH, PRSS22, NACA2, CCDC154, MPZ, RBM22, CPHXL, MOG, AMDHD1, TM4SF5, TDP2, TRPM1, RNASE11, HGD, LOC124906010, TNS4, EI24, STYXL2, SLC2A9, GABRR1, GPR85,
CIT, SNX31, GML, SLC1A2, GFRA3, ATG13, CRX, SFTA2, FAM227A, THBD, CBY2, GTSF1, SLC37A2, SRSF12, GPR83, RHBDD3, ARSI, GRAP, CYP4A22, OR10AG1, C1orf162, CRB1, NPIPA3, CCDC27, AIM2,
SLIT1, PLA2G5, SRRM2, GNGT2, FOXD1, HAPLN2, AGBL4, USH1G, COPB1, SYT15, UFSP1, NPBWR1, KRT86, ARHGAP40, GP2, DGAT2L6, CRYBB2, CNTNAP4, UCK2, TMSB15C, F2RL3, ADAM7, GJC2, GSTP1, CAPSL,
LTO1, PPM1E, FETUB, SNAI2, PSPN, TNIP2, HMX1, TXNDC12, HMX3, LCLAT1, MEIOSIN, GOLGA6D, CPO, PGM5, COL4A6, MRM2, MCHR1, SPACDR, ECE2, TEX11, ESRRA, SP9, FMO1, MACO1, NLRP6,
EDA2R, PLA2G4E
